# BRD-K03406345_azacitidine_PC3_24_h_3.33_um

Organism: Homo sapiens
Source: Harmonizome dataset LINCS L1000 CMAP Signatures of Differentially Expressed Genes for Small Molecules
Set type: small molecule perturbation
Association: gene-small molecule associations by differential expression of gene following small molecule perturbation
Measurement: gene expression by L1000 assay

Increased expression (135):
1060P11.3 AARS1 ABCC1 ABL1 AOPEP ARHGEF2 ASNS ASS1 ATF4 BCAT1 BIRC2 BTG1 CADM1 CARS1 CBS CDKN1A CEACAM5 CEACAM6 CEBPG CEMIP CHAC1 CHGB COCH CPB1 CPE
CRY1 CTH CXCL2 CXCL3 CXCL5 CXCL8 DACH1 DDIT3 DDIT4 DDX10 DENND5A DNAJC6 EGFR EIF2S2 EIF5 EIF5A ENPP4 FKBP11 FLNB GADD45A GARS1 GDF15 GFPT1 GNAS GPATCH8
GPM6B GRWD1 GSTM3 H1-0 HBEGF HLA-DQA1 HMOX1 HSD17B11 HSPA13 IFI27 IFI6 IFITM1 IFRD1 IL6 INHBA IRF9 IRS2 ISG20 KLF2 KLF5 KPNB1 KRT14 LGALS4 LGR5 MAFF
MARS1 MFAP5 MME MMP12 MTHFD2 MUC13 NOL7 NPTX2 NR4A2 NUPR1 OXSR1 PBX3 PCK2 PELI1 PELI2 PHGDH PLEKHA5 PPP1R15A PRKCI PRUNE2 PSAT1 PTP4A1 PYCR1 RAPGEF2 RCAN1
REG1A RELA RTN1 RUNX1T1 RYBP S100P SCAF8 SCG2 SERPINI1 SLC38A1 SLC39A14 SLC39A8 SLC3A2 SLC7A1 SLC7A11 SLC7A5 SNX11 SORBS2 SPINT2 SRPRA SSBP2 STAT1 STC2 STK26 SUCO
SYNE2 TAF1D TARS1 THBS1 TIMP3 TNPO1 TUBB2B WARS1 XBP1 YARS1

Decreased expression (78):
- ACSL3 (acyl-CoA synthetase long chain family member 3)
- ADH1B (alcohol dehydrogenase 1B (class I), beta polypeptide)
- AKAP7 (A-kinase anchoring protein 7)
- ALDOA (aldolase, fructose-bisphosphate A)
- APMAP (adipocyte plasma membrane associated protein)
- APOBEC3B (apolipoprotein B mRNA editing enzyme catalytic subunit 3B)
- ASRGL1 (asparaginase and isoaspartyl peptidase 1)
- ATXN1 (ataxin 1)
- AZGP1 (alpha-2-glycoprotein 1, zinc-binding)
- B3GNT1
- BAD (BCL2 associated agonist of cell death)
- BAG3 (BAG cochaperone 3)
- BIN1 (bridging integrator 1)
- CAMK2N1 (calcium/calmodulin dependent protein kinase II inhibitor 1)
- CAPG (capping actin protein, gelsolin like)
- CBR3 (carbonyl reductase 3)
- CCL5 (C-C motif chemokine ligand 5)
- CD36 (CD36 molecule (CD36 blood group))
- CETN2 (centrin 2)
- CKS2 (CDC28 protein kinase regulatory subunit 2)
- COL6A1 (collagen type VI alpha 1 chain)
- CRYZ (crystallin zeta)
- CX3CL1 (C-X3-C motif chemokine ligand 1)
- DEFB1 (defensin beta 1)
- DHRS3 (dehydrogenase/reductase 3)
- DMD (dystrophin)
- ENO1 (enolase 1)
- EPB41L2 (erythrocyte membrane protein band 4.1 like 2)
- ETV1 (ETS variant transcription factor 1)
- FAM3C (FAM3 metabolism regulating signaling molecule C)
- FGFR3 (fibroblast growth factor receptor 3)
- H4C3 (H4 clustered histone 3)
- HOPX (HOP homeobox)
- HPGD (15-hydroxyprostaglandin dehydrogenase)
- HSPA6 (heat shock protein family A (Hsp70) member 6)
- HSPB8 (heat shock protein family B (small) member 8)
- IDH2 (isocitrate dehydrogenase (NADP(+)) 2)
- KIF14 (kinesin family member 14)
- KIF20A (kinesin family member 20A)
- KLRK1 (killer cell lectin like receptor K1)
- KRT19 (keratin 19)
- LIPA (lipase A, lysosomal acid type)
- LMO2 (LIM domain only 2)
- LOC100505650
- LOXL1 (lysyl oxidase like 1)
- LPIN1 (lipin 1)
- MEIS1 (Meis homeobox 1)
- MEIS2 (Meis homeobox 2)
- MGLL (monoglyceride lipase)
- MYBPC1 (myosin binding protein C1)
- NHERF1 (NHERF family PDZ scaffold protein 1)
- NR2F1 (nuclear receptor subfamily 2 group F member 1)
- NR2F2 (nuclear receptor subfamily 2 group F member 2)
- PCLAF (PCNA clamp associated factor)
- PLAAT4 (phospholipase A and acyltransferase 4)
- PON2 (paraoxonase 2)
- QPRT (quinolinate phosphoribosyltransferase)
- REEP5 (receptor accessory protein 5)
- RHOBTB3 (Rho related BTB domain containing 3)
- S100A12 (S100 calcium binding protein A12)
- S100A4 (S100 calcium binding protein A4)
- S100A9 (S100 calcium binding protein A9)
- SCGB1A1 (secretoglobin family 1A member 1)
- SERPINE2 (serpin family E member 2)
- SFRP1 (secreted frizzled related protein 1)
- SFTPA2 (surfactant protein A2)
- SFTPB (surfactant protein B)
- TACSTD2 (tumor associated calcium signal transducer 2)
- TARP (TCR gamma alternate reading frame protein)
- TFPI (tissue factor pathway inhibitor)
- TNFSF10 (TNF superfamily member 10)
- TNNT1 (troponin T1, slow skeletal type)
- TOP2A (DNA topoisomerase II alpha)
- TSPAN3 (tetraspanin 3)
- UGT2B28 (UDP glucuronosyltransferase family 2 member B28)
- VCAN (versican)
- WNT5A (Wnt family member 5A)
- ZCCHC24 (zinc finger CCHC-type containing 24)
